Organism: Homo sapiens
Source: Enrichr library LINCS L1000 Chem Pert
Set type: genes differentially expressed after treatment with a drug or compound
Resource: https://clue.io/

Up-regulated or higher (34):
- ALDH9A1 (aldehyde dehydrogenase 9 family member A1)
- ALDOA (aldolase, fructose-bisphosphate A)
- ALDOB (aldolase, fructose-bisphosphate B)
- ANKRD12 (ankyrin repeat domain 12)
- AOX1 (aldehyde oxidase 1)
- APBB2 (amyloid beta precursor protein binding family B member 2)
- ARHGAP28 (Rho GTPase activating protein 28)
- ASF1A (anti-silencing function 1A histone chaperone)
- ATP6V0C (ATPase H+ transporting V0 subunit c)
- CD40 (CD40 molecule)
- CD81 (CD81 molecule)
- CDHR1 (cadherin related family member 1)
- CLEC1B (C-type lectin domain family 1 member B)
- CLN3 (CLN3 lysosomal/endosomal transmembrane protein, battenin)
- CRBN (cereblon)
- CREB1 (cAMP responsive element binding protein 1)
- DLEC1 (DLEC1 cilia and flagella associated protein)
- EHD1 (EH domain containing 1)
- EP300 (EP300 lysine acetyltransferase)
- ERLIN1 (ER lipid raft associated 1)
- IMPG1 (interphotoreceptor matrix proteoglycan 1)
- ITGB3 (integrin subunit beta 3)
- ITSN1 (intersectin 1)
- KAT7 (lysine acetyltransferase 7)
- KHDRBS3 (KH RNA binding domain containing, signal transduction associated 3)
- NR2F6 (nuclear receptor subfamily 2 group F member 6)
- PNLIPRP2 (pancreatic lipase related protein 2 (gene/pseudogene))
- PRY (PTPN13 like Y-linked)
- PTK2B (protein tyrosine kinase 2 beta)
- ST3GAL6 (ST3 beta-galactoside alpha-2,3-sialyltransferase 6)
- SYNGR3 (synaptogyrin 3)
- THY1 (Thy-1 cell surface antigen)
- TRPM3 (transient receptor potential cation channel subfamily M member 3)
- ZNF821 (zinc finger protein 821)

Down-regulated or lower (6):
- CBLB (Cbl proto-oncogene B)
- GLP2R (glucagon like peptide 2 receptor)
- APOA1 (apolipoprotein A1)
- ATG12 (autophagy related 12)
- COPZ2 (coat protein complex I subunit zeta 2)
- AURKA (aurora kinase A)

Set: CPC008 A375 6H-ncgc00182353-01-10.0
